Foxa2 (DataSet_11_041)
Mus musculus, KnockTF

Method: differential expression after knockdown or knockout of a transcription factor or cofactor; direction is not given

Most changed genes, in the source's order (500):
Slc26a4, Fxyd4, Foxa2, Pgc, Rag1, Ccl8, Arg1, Dntt, Cd5l, Fbp1, Ccl24, Bex2, Prg2, Mucl1, Fetub, Bcl2l15, Prmt8, Slc6a20a, Mmp12, Alox15, Lemd1, Spp1, Serpinb2, Duoxa1, Aadac,
AU018091, Ly6i, Cd209e, Coxfa4l3, Sprr1a, Ccl11, Tnfrsf9, Prg4, Kng1, Orm1, Slc5a1, Myh7, Cxcl3, Ccl17, Prss22, Epx, Corin, Fmo3, Ms4a8a, Dcstamp, Saa3, 2410004I01Rik, Calcr, Guca2a, Ang3,
Serpina3g, Slc30a2, Ccl9, Scin, Ccl22, Il6, H2-Eb1, Col6a5, Igfbp2, Slc22a19, Gm19990, Orm2, Il1rn, Oas3, Agr2, Ctxnd1, Crlf1, Areg, Ros1, AU015836, Csf2rb2, Ccr5, Tnfsf9, Gsta2, Wfdc17,
Tnnc2, Itgax, Mgl2, Ccr3, Serpina11, Acta1, Cd8a, Ca6, Pdcd1lg2, Slamf8, Il13ra2, Cxcl2, Duox1, F7, Zmat4, Adamts20, Oas1a, Ocstamp, Gzmb, Ddx4, Slc17a2, F5, Tmem213, Gpx6, Cxcl1,
Mt1, Saa1, Gpr68, Tbata, Cfp, Cfi, Capn9, Serpina7, Gzma, Ear1, Fcna, Cxcl13, Mgam, Gfi1, Ptcra, Klrg1, Ckmt1, Lin28a, Siglece, Ankrd34b, Cd8b1, Myh1, Cst9, Batf3, Tff2,
Adam8, Ch25h, Csf2rb, Mylpf, Cldn8, Fgfbp1, Saa2, Timp1, Myl1, Egr2, Dok2, Rragd, Chst13, Cfb, Acp5, Prss16, Ldhc, Rimkla, Cd300lb, Vmn2r26, Oas2, Amy1, Tnnt3, Sult1d1, Asgr1,
Clec4b1, Mlana, Tbxas1, Krtap17-1, Emilin2, Slc35d3, Tmem59l, Prg3, Myh2, Ncf1, Snap25, Ncf4, Thbs4, Spink5, Cst7, Ccl3, Ccr1, Asb11, Spo11, Pbld2, Gja3, Clec7a, Gata1, Prtn3, Mcpt2,
Pkhd1, Adcyap1, Apol11b, Me1, Birc5, Abca5, Adipoq, Naip2, Cxcr3, Zfp385b, Timd4, Tmigd1, Pglyrp1, Olr1, Gatm, Gpnmb, C3, Ptgds, Naip5, Zbp1, F10, Pla2g5, Cybrd1, Cd68, Clec4a3,
Slc2a2, Fcgr2b, Il1rl1, Pigr, Slpi, Il4, Acoxl, Mybpc2, Fcrl2, Pnliprp1, Cldn2, Klk13, Selplg, Ltc4s, Greb1l, Lrrn4, Cxcl5, Adtrp, Myo16, Rab44, Mybph, H2-DMb2, 9830166K06Rik, Prkag3, Clec10a,
Unc5d, Chst4, Malt1, Naaladl1, H2-T3, Pdcd1, C3ar1, Cd209d, Cth, Tfec, Fcgbp, Nlrc5, Cd300lf, Lypd6b, Dclk1, Lpxn, Aqp3, 5830444B04Rik, Msr1, Slc7a8, Folr2, Aqp9, Alox5, Lrtm2, Lrrn3,
Fgr, Cyth4, Gfi1b, D6Ertd527e, 9530026P05Rik, Fcgr3, Klrb1a, Cotl1, Clec4n, Alox5ap, Iqcg, Slc16a6, Itgb2, Arpp21, Syn1, Fam184a, Retnla, Nsg2, Grem2, Bst1, Ccl7, H2-DMa, Stac2, Il13, Gzmk,
Myot, Nkg7, Kif18b, Cxcr6, Gpr35, Clec4a2, 1600010M07Rik, Tnfrsf18, Tex15, Hmga2-ps1, Cckar, Foxa3, Hamp, P2ry13, Ccl5, Zfp711, Kcnn4, H2-Ab1, Ccr2, Wif1, Ube2c, Nfkbie, Smarca1, Ccr9, Ccnb1,
Selp, Zfp874a, Rgs1, C130050O18Rik, Cd209a, Clec5a, Ivl, Gbp8, Cdh19, Treml6, Gda, Myo1f, Gm6297, Il31ra, Ctsw, Rprm, Itgae, Cldn4, Cacna1f, Nfil3, Cxcl10, Spc24, Padi4, A330076H08Rik, Serpina3n,
Pgbd5, Slc5a9, Klk10, Ncf2, Sash3, Aurkb, Slc4a5, Naip1, Dnase1l3, Tk1, Cideb, Cd200r1, Dnaaf11, Adora3, Apobr, Slfnlnc, 9330175E14Rik, Pvalb, Pla2g7, Cd300ld, BC147527, Upb1, Thy1, Gdpd3, Tifab,
Rasd2, Lcn2, Lcp2, Sdf2l1, Arhgap20, Muc5ac, Nuf2, Cthrc1, Hcls1, Moxd1, Unc80, Ppp1r1a, Pstpip1, Lrcol1, Slc7a2, Clu, Arg2, Gsta3, AB124611, Rassf9, Slamf7, Oasl1, Trim29, Ms4a6d, Grp,
Adora1, Nckap1l, Cdca8, Cyp4f18, Igtp, P2rx1, Muc5b, Slc5a8, Sema4f, C1qc, B3gnt7, Ctsk, Cd14, Bcan, Ifi27l2a, 4932441J04Rik, Ffar2, Slamf9, Myo1g, Polr3gl, Cyp4f15, S100a4, Ncr1, Gdpd2, Spink4,
Ciita, Gpr65, Agtr2, Pla2g4c, Ccdc3, Ndnf, Pbk, H2-Q5, Gm5148, 2610318N02Rik, Retnlb, Tnfaip8l2, Ctsl, Sfn, Irf7, Slc15a3, Cd274, Uhrf1, Fpr1, Il1r2, Ms4a4c, Kifc1, Il33, Ca8, Pkib,
Slfn4, Dlgap5, Cd96, Grhl1, Mpzl3, Nphs2, Ctse, Rrm2, Icos, Ccdc88b, Itgam, Akr1c19, Tm4sf5, Rgs17, Pcdhb9, Kif22, Padi2, Pld4, Slfn2, Mylk4, C1qa, Sema4a, Mpzl2, Psmb9, Dhtkd1,
Pln, Glb1l3, Fabp1, Fcer1g, Nnat, Plce1, Ppp1r3e, Rcan2, F2rl2, Pm20d1, Cd3d, Sh2d1a, Ccl2, E230016K23Rik, Tyrobp, Asf1b, Kcnc2, Pik3r5, Clspn, Oasl2, Celsr1, Mapkapk3, Atp6v0d2, Matcap2, Wfdc18,
Irgm2, Fcgr4, Rag2, Tmed6, Ccnb2, Gm10033, Cdkn3, Sla, Ces1f, Gm11545, Ang4, Pstpip2, Nxph3, Slc16a11, Slco5a1, Cybb, Grin2b, B4galnt1, Egln3, 9130008F23Rik, Ftx, Slc23a3, Samsn1, Snx31, Cd4
